Gene list: Vulvar intraepithelial tumor UMLS CUI-C0346210 human GSE5563 sample 967
Species: Homo sapiens
Database: Enrichr library Disease Perturbations from GEO
Study: GSE5563
Set type: genes differentially expressed in disease samples or models against controls
Resource: http://www.ncbi.nlm.nih.gov/geo/

Up-regulated or higher (330):
SERPINB3, DYNLL1, SPRR1A, H2BC12, RPS8, RCC2, CKS2, CSNK1A1, PRDX1, DSC2, ALOX12B, HAT1, PGAM1, CKS1B, CNFN, S100A9, ASPRV1, IFIT3, HLA-B, PERP, CFL1, IER5, UGCG, SPRR1B, PTTG1,
IGKC, KRT6A, LAP3, ZNG1A, KLK10, TAGLN2, NOP58, LGALS7B, TUBB4B, TUFT1, RRM1, PSMG2, RPS25, CA2, PTMAP5, PGK1, RBX1, RAB10, GJB2, OAZ1, PSMA6, SLBP, KRT17, KTN1, HIGD1A,
H1-0, MIR1244-3, H1-2, KLF4, TUBA4A, SACK1D, HSPA1A, IARS1, SUMO2, NDRG1, LAD1, ITGAV, YWHAQ, CCT2, SRGN, SGK1, PRNP, IFI16, RNF11, RAD21, SRSF2, AKR1B10, ZNF367, LDHB, KRT9,
PDCD10, KRT31, IER2, TAP1, H2AZ1, HBB, BTG3, YWHAG, LCE3D, FAM162A, HLA-DRA, TNFAIP8, SEM1, FLG, DSTN, GGH, KLK5, ARPC3, HMGB2, MMADHC, PLP2, GLTP, CCL2, SERINC5, FGFBP1,
TSPAN13, ACTG1, MAFB, AQP3, HMGN1, CRABP2, SET, PPP1CB, NDEL1, CD24, S100A11, CDKN2A, MELK, LYZ, RPS29, SAT1, TMSB4X, H2AC19, SNRPD3, NMU, CEBPB, RBBP7, RPS7, SOWAHC, ARF6,
ID1, ID2, LYPD3, CSE1L, DBI, JCHAIN, SMC4, DSC1, PRR11, KRT16, DUT, SNRPG, MAL2, PCNA, MAPK6, HMGN2, SERBP1, NDUFS6, SLC25A5, IFI27, EMP2, COL1A1, YWHAB, COX7A2, EPPK1,
MTHFD1, PTMA, NUSAP1, ARPC2, ACTR3, HBA1, CCT8, H3P6, DSG3, CHMP5, HNRNPA2B1, SLC38A2, YWHAZ, IL7R, HSP90AA1, OASL, TRA2B, MIF, COMP, TUBB, HINT1, TOMM5, JUP, LOC728825, GLO1,
KRT5, MPZL2, DEFB1, NEFH, KRT6C, DEFB4A, RFC4, CLEC2B, GAPDH, CXCL10, DHX15, CYAT1, HNRNPH1, LY6D, PTPRZ1, TYMS, DDX39A, SPRR2G, RPL6, LUM, FABP5, HSPE1, SRP9, GSTP1, CYCS,
RAB5IF, CAPZA1, MAFF, SERPINB13, AADACL2, PSMC6, PLS3, RACGAP1, GMNN, SELENOK, IFFO2, RAN, EPHX3, HLA-A, TMEM45A, HLA-C, ANP32B, ALDH2, RPN2, IGLL3P, TRMT5, DDX60, TMA7, HNRNPAB, GBP1,
KRT80, IGK, GGCT, PTGES3, NARS1, RPL26, ISG15, ALDOA, ATF4, KRT6B, CCL5, EIF4G2, H3-3B, SERPINB4, PKP1, DSP, SERPINB2, CDSN, KIF5B, UBA2, SOSTDC1, PCLAF, VDAC2, EZH2, MCM2,
MCM6, CCN2, ITM2B, PPIA, TMEM54, PKM, LDHA, SFN, CXADR, GPR183, HSPA8, LCN2, GPR15LG, ROBO1, S100A12, TUBA1C, ATP5PF, RPS27, ENO1, ZWINT, TUBA1B, ATP1B3, CIAO2A, HIF1A, KLF5,
CSRP2, CALM1, SDR16C5, PRC1, NFKBIZ, EIF4A3, HLA-G, DEK, FOXQ1, MYL12B, KRT10, LYPLA1, NACA4P, KRT23, EIF6, DONSON, MYL6, LBR, NFKBIA, TPI1, TPPP3, IGHG2, HCAR3, CCT5, HDAC1,
ACTB, GJB6, CSTA, ZNF750, XPOT, DSG1, S100A2, H2BC12L, B2M, USP1, NAA50, CCL18, S100A7A, HSPB1, SERPINB5, HSPA1B, KPNA2, HNRNPK, DPM1, SPRR2B, TXN, YWHAE, HMGB1, RRM2, TMEM123,
CALM2, EIF2S2, DSC3, RPL22, SNRPB

Down-regulated or lower (270):
FBN1 GNPAT CD99 SELENOP SNHG8 CREG1 CS EPHX1 EEF1A1P9 RPL7A RPS5 C17orf58 RPS4X IVL EMP1 DUSP1 RPL10A EIF3K FOS FADS2 PGRMC1 CCNI PFDN5 OAT TCEAL4
DGAT2 MGLL ELOVL3 TNXB MAL RPS15 LTBP1 IL1R2 EGR1 EIF3H MFAP4 SDCBP ZNF423 COL6A3 BEX3 RPLP0P6 C1S ALOX15B CRAT RPL37A HNRNPA3 RPS2 HTRA1 RTN4 LORICRIN
TMPRSS11B EEF2 RPL3 RPS23 TAGLN ACADVL RPL10 PKD1P1 PRXL2A RPL30 KRT13 IRX3 CLU CCL14 CFH PCYOX1 PLPP3 TXNIP RPL23A IFITM3 INSIG1 RPL13A GJA1 PSAPL1 S100A4
IGFBP7 SERPINF1 RPL28 RPL31 CFHR1 CD59 HADHB ELOVL4 TYRP1 COL15A1 RHCG MT-ND2 EFNB2 APOD CD81 FABP7 GLDC RPS17 RPL18AP3 ACSBG1 GAL KRT14 IGFBP3 SOX9 RPL29
APOE SLC25A6 TPT1 MXRA5 RPS18 ATP1B1 RPL13AP6 GSTA4 EEF1G HSD11B1 ELOVL5 ANXA2 SPINK5 EEF1A1 THRSP SLC25A3 FTH1 CYBRD1 ARL6IP5 ADIRF RPS13 PCOLCE2 RPS6 FAR2 SPARCL1
PM20D1 DCN RPL32 FHL1 CIDEA SERPING1 AWAT1 RPL27A CXCL12 MGST1 RPL8 NME1-NME2 MT-ATP6 IFITM1 PI3 ANXA8 RPL34 TKT IGF1 CD63 THBS2 RPL21 VIM MT-ND3 IGFBP4
EPB41L4A-AS1 PMEL CRNN MGP S100A10 PEBP1 RPL36 KRT4 QARS TGFBR3 TLCD4 RPLP0 RPS12 CYB5A ADD3 FLG2 IGFBP5 PAMR1 TOMM7 RACK1 EEF1D RPL15 HSD17B2 PNLIPRP3 ACSL1
CYB5R3 FTL TMEM97 CALML3 CTSK MATN2 CFD RPL19 CLEC3B RPL41 MFAP5 PRRX1 FASN FIS1 PABPC1 TIMP3 TMPRSS11D TMT1A RPL12 LGALS3 KRT15 KRTDAP CRYAB MT-CO1 FDPS
NUAK1 EEF1B2 CST6 FADS1 RGS5 UBA52 TUBA1A KCTD12 DCAF6 SPRR3 DHCR24 MT-CO2 EIF3L RPS26 C12orf57 FN1 VAT1 SLIT2 CAV1 KRT1 RPLP2 MSMO1 RPL4 RPS9 FBLN1
RPL9 MT-ND4 APOC1 IGFBP6 ZNF91 TIMP2 SFRP4 LGALS1 GPX3 COL6A2 FSTL1 ALDH9A1 COX8A PTPRO PHB2 RPL13 SRP14 TM7SF2 RPL18 SPINK7 OLFML3 ACTA2 UBB CARD18 KRT79
LAPTM4A APMAP DPYSL2 LCE1B NOP53 S100A6 MUCL1 C5orf46 PMP22 MT1X FAU CHI3L1 VPS51 CSTB PPL SOAT1 SOD1 PSAP ECHDC1 MXRA7
